BRD-K91506006
Homo sapiens, Harmonizome dataset LINCS L1000 CMAP Chemical Perturbation Consensus Signatures

Set type: small molecule perturbation
Association: gene-small molecule associations by differential expression of gene following small molecule perturbation
Measurement: gene expression by L1000 assay

Increased expression (218):
KCNJ14, SIGLEC8, GP2, SOD1, RRH, AP3B2, DUSP10, ENTREP1, ADCY8, CCNT1, FLI1, CYBB, PRDX1, CTSH, DNAH7, RSAD2, HLA-DRB1, ALOX5AP, IL2RG, HLA-DQB2, CSF1, TREM2, AIFM1, HLA-DQA1, CLDN10,
MFHAS1, HHEX, RPS11, FGF1, ENDOD1, CES3, INPP5D, CYBA, CD28, SCTR, CTSS, CNPY4, IKZF2, FOXJ1, B3GNT2, TMEM131L, ACVR2B, CDH3, CPA3, FZD4, ALPK3, CD53, GLE1, TSPOAP1, TRAF3IP2,
SLC12A3, ZNF506, AMOT, HDC, GATA2, LPAR3, IGBP1, HPGDS, VWA5A, RHOH, PLAAT4, PTER, KIAA0319, SLAMF8, SLC27A6, LYN, LAPTM5, CSNK2A2, AHCYL2, FAR2, TEX11, TMEM135, MT4, DNAI1, UCP2,
TBX6, PSMB4, GNL3L, GRIA2, SAT1, DCAF13, KCNJ5, SLC2A1, ACAT1, LRRN2, OR7C2, ZNF124, RASGRP1, IFIH1, IQCK, ANKRD17, REPS1, TRAK1, DEPTOR, ARMCX1, SPACA9, SLC2A5, THTPA, SLC9A7, FGD6,
SULT1A2, GNA13, SLC1A3, POU6F1, ZNF224, GLA, C2CD2, WHRN, SLCO2A1, BRINP2, TXN, SCN2B, SCIN, RIN2, NFKBIA, RPS19, ZER1, MMP7, UBE2H, RNF115, ABHD17B, ATP2B4, C3, CA2, ADCYAP1R1,
AQP4, MS4A4A, NME5, IL17RB, KLHL21, MAP4, OR1F1, DEPP1, FRY, UCP3, CDH22, HMGB3, UCHL1, RPL38, S100B, HLA-A, C8orf44, LY86, LDAF1, OAT, SOS1, THOC2, PAMR1, MTM1, TCTN3,
CCND2, TCTN1, PELI2, SQOR, VPS11, DNAH2, LPXN, APAF1, GATA3, IRF6, RPLP2, HLA-DOB, EFNB2, BBOX1, ATP8B4, IL9R, CCL2, ASMTL-AS1, BAHCC1, DTX4, CSPP1, GEM, DOP1B, CWC25, SPRING1,
KMT2A, NPAS3, ANKHD1, RHAG, TENT5A, KCNE4, CANX, ZC3HAV1, CD86, JCAD, RAB27A, P2RY14, SLCO2B1, RASGRP3, HLA-DRA, SIK1, SEL1L3, RAB38, KCNJ16, WDR48, ZDHHC11, CA8, ST6GALNAC2, ADAM28, GNG7,
FCER1A, MADCAM1, LCP2, CDH1, SEC31B, PLCH1, CFAP298, TBX4, ALOX5, HPS1, CDK7, TMCC2, APOC1, CCDC28A, DYNLL1, NHERF1, DCAKD, GPR157

Decreased expression (372):
CFHR5, SYNGR4, GAS2, LPAL2, TES, TLX3, TMC7, PCDHA6, PCDHB8, PKD2L2, ZNF549, SAGE1, PAX4, ANGPTL8, PDE6H, CCAR2, SLC38A4, RASSF8, CDH8, TFAP2A, LRRC3, DUS2, ZNF391, MEST, ZNF41,
DCC, ZFP69B, UGT2B4, CFHR4, ASCC3, ATRNL1, IFNA8, PPIP5K2, CCDC134, AKR1D1, CHKB, LPA, LDHAL6B, C9, HOXD3, PDHA2, F12, COL13A1, PIGB, AQP9, DHODH, SRY, TMA16, NHLRC2, RFPL1,
HPR, ZNF613, PCDHB6, ATXN3L, NPBWR2, ABCG5, FETUB, ACP3, ARL15, AGGF1, GYS2, H2BC17, CEP63, FBXO4, KNG1, TCP11L1, MIA2, VCPKMT, SLC4A10, CRYGC, KCNH1, HERC2P3, CAPZA1, F9, PON1,
SLC30A10, ASGR2, PAK2, CHMP3, MYH4, SLC8A1, MED20, NUP160, DNAJB12, KRT84, CLSPN, ABCA6, OR7A17, GP6, PRR15L, CHRNA4, ACTL6A, NR1I3, PCDHA2, PAPOLB, TNP2, CLCA3P, LBX1, NCBP3, WDHD1,
PLXNB2, VPS52, CUX2, FCN2, PDC, OMP, CRTC1, F13B, CDH9, KRTAP4-7, SOAT2, CCL16, GFOD1, CYP3A7, RAB11B, ZFYVE16, RRP15, ASIP, SULT2A1, KPTN, ZIM2, CCL23, PDE6C, CKAP4, SERPINA4,
STOML1, C17orf75, CBX3, MBL2, LRIT1, TAF1A, MLLT1, NKX3-1, MAGEA11, RNF32, POU3F3, BMP3, NVL, KDM4D, ETNK2, TRMT9B, DEK, C4BPB, TBCCD1, LRRC75B, PRM2, INSL6, SEPTIN7, FBXL5, SSTR1,
MRPS10, DTWD1, GTPBP2, GSC2, IL12B, BFSP2, TRAPPC8, TNIP3, TRMT44, ARHGEF11, SCRT1, RASA1, CYP2C8, GPATCH1, MAGEL2, AFAP1, CFAP68, PMCHL1, ANGPTL3, ZKSCAN4, NEFH, SOX5, DHFRP3, ATP11B, MLN,
CLCC1, CTAG2, ETAA1, RSPH6A, HSD17B1, IL2, TRA2B, AFM, VAX2, HOXB9, REEP1, RPGRIP1, BTG4, HMGN2, GCKR, ADAM2, CYP3A43, MOS, ATXN7L1, FEZF2, RFPL1S, AGXT, OR3A1, CYP2C19, N4BP2L2,
ZNF214, KLHL36, KLK2, MIOS, OR1G1, HOXA2, INHBE, VNN2, THBS1, TEX28, MAGEB3, MNS1, IFNA5, MAP4K5, MUC7, SPMAP2, CILK1, ZNRF4, HECW1, TLR6, CAMSAP2, ANKRD7, ZGPAT, CCDC181, DHX15,
TRMT5, DCAF15, TACC3, APOF, ARHGAP6, H4C7, CPN2, MRPL41, F2, IRGC, KERA, IFNAR1, SYCP2, APOC3, GRM7, C8A, THPO, RAD17, TTC31, ACR, SLCO5A1, HAO1, MIA3, KCTD15, SERPINC1,
TIA1, SART3, TMEM39A, GAPDHS, CETN3, SPO11, MTNR1A, ADRA1D, SPOCK3, PHF14, PAGE1, NEUROG2, DISC1, SLC25A42, MAT1A, FOXD3, CYP4F11, MPDZ, CCNE1, APOBEC3A, ARG1, OPRM1, SHISAL1, KRTAP9-9, GRIN2D,
ZSCAN12, CSTF2T, ZNF146, PLSCR2, THAP9, MLH1, C8G, ADAM23, ZNF780B, PCDHB13, APCS, TGM1, TAF11, POU4F3, CIB2, SRSF3, SCARB1, RAD51, ICE2, USP1, CYP4F3, CYP7A1, ANKRD36BP2, APOA1, IMPG1,
YJU2B, EDDM3A, GNGT1, DMP1, SNRNP35, P2RY10, PPP6R2, MTUS2, ARNT, ACSBG2, G6PC1, TOP3A, TDP1, DKK2, LAPTM4A, BMP8B, CPS1, RECQL5, TAS2R4, GLRA3, LINC00588, UQCRB, FOLH1B, ATP5PB, HSPBAP1,
TMBIM4, MTERF3, ESRRB, ITIH1, ZBED5, KCNV1, GIN1, EIF2B5, MOB1A, LCMT2, AADAC, ABCB11, BBS10, KCNJ10, ARHGAP28, SLC15A1, ASB1, CRCT1, CYP39A1, CATSPERZ, SMYD3, PRRX2, EXOSC9, STK3, AUP1,
KRT81, NUP50, EXO5, TUBA3D, S1PR5, ZNF141, ZBTB3, TNFRSF4, MTMR8, DNAJC24, SERPIND1, NME8, AMBP, CHRM3, WWP1, ZNF280D, WDR3, WDR41, PPP1R37, CCDC70, ALOX12B, ZNF764
